CP21R7_NCI-H460
Homo sapiens, Harmonizome dataset Tahoe Therapeutics Tahoe 100M Perturbation Atlas

CP21R7 perturbation in NCI-H460 cell line (Tahoe Therapeutics)

Set type: drug perturbation
Association: gene-drug perturbation associations by differential expression of gene following drug perturbation
Measurement: gene expression by RNA-seq

Increased expression (100):
- PITPNC1 (phosphatidylinositol transfer protein cytoplasmic 1)
- MCL1 (MCL1 apoptosis regulator, BCL2 family member)
- RPS4X (ribosomal protein S4 X-linked)
- RPS23 (ribosomal protein S23)
- TPT1 (tumor protein, translationally-controlled 1)
- GBE1 (1,4-alpha-glucan branching enzyme 1)
- LDHA (lactate dehydrogenase A)
- ASPH (aspartate beta-hydroxylase)
- EEF2 (eukaryotic translation elongation factor 2)
- TNFAIP3 (TNF alpha induced protein 3)
- RPS13 (ribosomal protein S13)
- PKM (pyruvate kinase M1/2)
- HSPA8 (heat shock protein family A (Hsp70) member 8)
- POTEF (POTE ankyrin domain family member F)
- HNRNPA1 (heterogeneous nuclear ribonucleoprotein A1)
- RPL31 (ribosomal protein L31)
- RPL36A (ribosomal protein L36a)
- SLC2A13 (solute carrier family 2 member 13)
- ESYT2 (extended synaptotagmin 2)
- VIM (vimentin)
- SLC2A3 (solute carrier family 2 member 3)
- GRAMD1B (GRAM domain containing 1B)
- CTSL (cathepsin L)
- HSP90AA1 (heat shock protein 90 alpha family class A member 1)
- KYNU (kynureninase)
- GAPDH (glyceraldehyde-3-phosphate dehydrogenase)
- NDRG1 (N-myc downstream regulated 1)
- LOC112694756 (uncharaterized LOC112694756)
- AKAP12 (A-kinase anchoring protein 12)
- EIF1 (eukaryotic translation initiation factor 1)
- RPL37 (ribosomal protein L37)
- RPL3 (ribosomal protein L3)
- EZR (ezrin)
- PDLIM5 (PDZ and LIM domain 5)
- IMMP2L (inner mitochondrial membrane peptidase subunit 2)
- PCBP2 (poly(rC) binding protein 2)
- ARIH1 (ariadne RBR E3 ubiquitin protein ligase 1)
- CREB5 (cAMP responsive element binding protein 5)
- RPL26 (ribosomal protein L26)
- PRKCE (protein kinase C epsilon)
- AGAP1 (ArfGAP with GTPase domain, ankyrin repeat and PH domain 1)
- NCAM1 (neural cell adhesion molecule 1)
- RPS21 (ribosomal protein S21)
- RPS19 (ribosomal protein S19)
- NR4A2 (nuclear receptor subfamily 4 group A member 2)
- DOCK4 (dedicator of cytokinesis 4)
- ATXN1 (ataxin 1)
- CXCL8 (C-X-C motif chemokine ligand 8)
- ERRFI1 (ERBB receptor feedback inhibitor 1)
- RPS24 (ribosomal protein S24)
- RPL34 (ribosomal protein L34)
- PRKN (parkin RBR E3 ubiquitin protein ligase)
- TPI1 (triosephosphate isomerase 1)
- ATP2B1 (ATPase plasma membrane Ca2+ transporting 1)
- RAPH1 (Ras association (RalGDS/AF-6) and pleckstrin homology domains 1)
- RPLP2 (ribosomal protein lateral stalk subunit P2)
- MCTP1 (multiple C2 and transmembrane domain containing 1)
- MACF1 (microtubule actin crosslinking factor 1)
- ADNP (activity dependent neuroprotector homeobox)
- TXNIP (thioredoxin interacting protein)
- FAT1 (FAT atypical cadherin 1)
- RPL23 (ribosomal protein L23)
- SLC16A3 (solute carrier family 16 member 3)
- GPRC5A (G protein-coupled receptor class C group 5 member A)
- MTR (5-methyltetrahydrofolate-homocysteine methyltransferase)
- MSN (moesin)
- ZEB2 (zinc finger E-box binding homeobox 2)
- RAD51B (RAD51 paralog B)
- B4GALT1 (beta-1,4-galactosyltransferase 1)
- IQGAP1 (IQ motif containing GTPase activating protein 1)
- NRXN3 (neurexin 3)
- CLMN (calmin)
- RPS20 (ribosomal protein S20)
- EEF1A1 (eukaryotic translation elongation factor 1 alpha 1)
- EIF4A1 (eukaryotic translation initiation factor 4A1)
- RPL32 (ribosomal protein L32)
- HIVEP2 (HIVEP zinc finger 2)
- CTNNB1 (catenin beta 1)
- ZBTB20 (zinc finger and BTB domain containing 20)
- NR4A1 (nuclear receptor subfamily 4 group A member 1)
- FNDC3B (fibronectin type III domain containing 3B)
- RPL17-C18orf32 (RPL17-C18orf32 readthrough)
- RPL21 (ribosomal protein L21)
- RPS18 (ribosomal protein S18)
- SYNE2 (spectrin repeat containing nuclear envelope protein 2)
- LOC102724023 (glutamine amidotransferase class 1 domain containing 3B)
- NUMB (NUMB endocytic adaptor protein)
- DIP2C (DIP2 acetate--CoA ligase C (putative))
- NPM1 (nucleophosmin 1)
- RPL29 (ribosomal protein L29)
- RPS29 (ribosomal protein S29)
- RERE (arginine-glutamic acid dipeptide repeats)
- RPL11 (ribosomal protein L11)
- STAT3 (signal transducer and activator of transcription 3)
- TNPO3 (transportin 3)
- P4HB (prolyl 4-hydroxylase subunit beta)
- RPL38 (ribosomal protein L38)
- RPS11 (ribosomal protein S11)
- RPL15 (ribosomal protein L15)
- CD44 (CD44 molecule (IN blood group))

Decreased expression (100):
- HSPA5 (heat shock protein family A (Hsp70) member 5)
- NALF1 (NALCN channel auxiliary factor 1)
- FN1 (fibronectin 1)
- CD55 (CD55 molecule (Cromer blood group))
- HSP90B1 (heat shock protein 90 beta family member 1)
- PDE4D (phosphodiesterase 4D)
- SMYD3 (SET and MYND domain containing 3)
- PDE3A (phosphodiesterase 3A)
- CANX (calnexin)
- COL5A2 (collagen type V alpha 2 chain)
- FTL (ferritin light chain)
- MDM2 (MDM2 proto-oncogene)
- PSD3 (pleckstrin and Sec7 domain containing 3)
- CYP1B1 (cytochrome P450 family 1 subfamily B member 1)
- DST (dystonin)
- P3H2 (prolyl 3-hydroxylase 2)
- ZC3HAV1 (zinc finger CCCH-type containing, antiviral 1)
- SEMA3A (semaphorin 3A)
- CDH13 (cadherin 13)
- PTMA (prothymosin alpha)
- RASSF8 (Ras association domain family member 8)
- PLCB1 (phospholipase C beta 1)
- CDH11 (cadherin 11)
- LIMCH1 (LIM and calponin homology domains 1)
- MYOF (myoferlin)
- RBMS3 (RNA binding motif single stranded interacting protein 3)
- PDIA3 (protein disulfide isomerase family A member 3)
- GFPT1 (glutamine--fructose-6-phosphate transaminase 1)
- VCL (vinculin)
- RGS2 (regulator of G protein signaling 2)
- NCOA7 (nuclear receptor coactivator 7)
- TBXT (T-box transcription factor T)
- TMX4 (thioredoxin related transmembrane protein 4)
- LMAN1 (lectin, mannose binding 1)
- NCKAP5 (NCK associated protein 5)
- SCD (stearoyl-CoA desaturase)
- GDA (guanine deaminase)
- SLC7A11 (solute carrier family 7 member 11)
- PLEKHA5 (pleckstrin homology domain containing A5)
- MARCHF1 (membrane associated ring-CH-type finger 1)
- PTPRD (protein tyrosine phosphatase receptor type D)
- CDC42BPA (CDC42 binding protein kinase alpha)
- TXNRD1 (thioredoxin reductase 1)
- PTEN (phosphatase and tensin homolog)
- SLC39A8 (solute carrier family 39 member 8)
- PBX1 (PBX homeobox 1)
- DNAJC5 (DnaJ heat shock protein family (Hsp40) member C5)
- PDE7B (phosphodiesterase 7B)
- KIAA0825 (KIAA0825)
- DCBLD2 (discoidin, CUB and LCCL domain containing 2)
- HSP90AB1 (heat shock protein 90 alpha family class B member 1)
- SPAG9 (sperm associated antigen 9)
- TM4SF1 (transmembrane 4 L six family member 1)
- ADARB2 (adenosine deaminase RNA specific B2 (inactive))
- WARS1 (tryptophanyl-tRNA synthetase 1)
- ADGRB3 (adhesion G protein-coupled receptor B3)
- GREM2 (gremlin 2, DAN family BMP antagonist)
- GNAS (GNAS complex locus)
- LAMA1 (laminin subunit alpha 1)
- EPHA5 (EPH receptor A5)
- SLC16A6 (solute carrier family 16 member 6)
- SAMD4A (sterile alpha motif domain containing 4A)
- S100A6 (S100 calcium binding protein A6)
- CUX1 (cut like homeobox 1)
- BZW1 (basic leucine zipper and W2 domains 1)
- SEC31A (SEC31 homolog A, COPII component)
- FNDC3A (fibronectin type III domain containing 3A)
- AHNAK (AHNAK nucleoprotein)
- MON2 (MON2 regulator of endosome-to-Golgi trafficking)
- SRGAP1 (SLIT-ROBO Rho GTPase activating protein 1)
- MORF4L2 (mortality factor 4 like 2)
- EPB41L3 (erythrocyte membrane protein band 4.1 like 3)
- RTN1 (reticulon 1)
- ARID4B (AT-rich interaction domain 4B)
- PALLD (palladin, cytoskeletal associated protein)
- MATR3 (matrin 3)
- CSGALNACT1 (chondroitin sulfate N-acetylgalactosaminyltransferase 1)
- NCOR1 (nuclear receptor corepressor 1)
- COL4A6 (collagen type IV alpha 6 chain)
- LSAMP (limbic system associated membrane protein)
- PTPRM (protein tyrosine phosphatase receptor type M)
- ASH1L (ASH1 like histone lysine methyltransferase)
- TRIO (trio Rho guanine nucleotide exchange factor)
- NHS (NHS actin remodeling regulator)
- YWHAE (tyrosine 3-monooxygenase/tryptophan 5-monooxygenase activation protein epsilon)
- SERPINE2 (serpin family E member 2)
- SEMA3D (semaphorin 3D)
- IFI16 (interferon gamma inducible protein 16)
- ATRX (ATRX chromatin remodeler)
- TMSB4X (thymosin beta 4 X-linked)
- CADM2 (cell adhesion molecule 2)
- CENPF (centromere protein F)
- PAPSS2 (3'-phosphoadenosine 5'-phosphosulfate synthase 2)
- ESM1 (endothelial cell specific molecule 1)
- TMTC2 (transmembrane O-mannosyltransferase targeting cadherins 2)
- SLC25A5 (solute carrier family 25 member 5)
- EFNA5 (ephrin A5)
- KDM3A (lysine demethylase 3A)
- BCAS3 (BCAS3 microtubule associated cell migration factor)
- PCDH15 (protocadherin related 15)
